Gene list: CPC006 LOVO 6H-narciclasine-10.0
Species: Homo sapiens
Database: Enrichr library LINCS L1000 Chem Pert
Set type: genes differentially expressed after treatment with a drug or compound
Resource: https://clue.io/

Up-regulated or higher (155):
AASS, ABAT, ABCA5, ABCA6, ABCC3, ABCG4, ABI2, ADAMTS7, ADCYAP1, ADRA2A, AK2, AKAP13, ALDH7A1, AMDHD2, ANK1, ANKRA2, ANKRD10, ANXA4, AP2S1, AQP1, ARHGAP33, ARHGAP35, ARHGEF16, ARSD, ASIC2,
ASMT, ATG9A, ATP2B1, ATP5F1D, ATP6V1C1, ATPAF2, AURKA, BAG4, BAP1, BHLHE40, BTD, BTN2A2, C1QB, C6orf62, CALU, CARMIL1, CBR3, CCDC59, CCHCR1, CCL25, CCND2, CD44, CENPF, CEP85, CETN1,
CFH, CHD8, CLDN7, CLN5, COCH, COLQ, COPZ2, CRAT, CREM, DCAF11, DGCR11, DHRS12, DNAAF2, DNAJC9, DSC3, DSG2, DTNA, DTX2, DUSP5, EFCAB11, EHD3, EI24, EMC7, EN1, EPS8L1,
FAM149B1, FAM174C, FBXL12, FBXW10B, FDFT1, FGA, FRY, GIN1, GINS2, GJB3, GNLY, GOLGA2, GPR107, GPR22, GZMA, H2AC11, HAVCR1, HDC, HEMK1, HIC2, HLF, HNF4G, HOMER2, ICA1, ICOS,
INTS3, IPO7, ITGA4, ITGB1, JPT2, KAT8, KBTBD2, KCNK1, KCNK5, KDM4A, KIF5C, KIR2DS3, KLK13, L1CAM, LRRC14, MPC2, MPP3, NABP1, NALF1, NOS3, NOTCH1, NOX4, NPHS1, ODR4, OGFRL1,
P4HA2, PDGFRL, PHKB, PKP3, PNMA2, PPP2R5D, PWP1, PYGL, QKI, RAC2, REG1CP, RTN3, SLC35A1, SMC1A, SORBS3, SPEN, SRPK1, SRPRB, SYK, TAX1BP1, TBXA2R, TCERG1, TERF2IP, TG, TP53BP1,
TRIO, UBQLN2, UTP14A, XPNPEP2, ZWILCH

Down-regulated or lower (128):
- ACHE (acetylcholinesterase (Yt blood group))
- ACOT7 (acyl-CoA thioesterase 7)
- ACTR5 (actin related protein 5)
- ACVR1B (activin A receptor type 1B)
- ADAT1 (adenosine deaminase tRNA specific 1)
- ADK (adenosine kinase)
- AGER (advanced glycosylation end-product specific receptor)
- AHCYL2 (adenosylhomocysteinase like 2)
- AKAP10 (A-kinase anchoring protein 10)
- AKR1C1 (aldo-keto reductase family 1 member C1)
- ANPEP (alanyl aminopeptidase, membrane)
- ANXA9 (annexin A9)
- ATP8B2 (ATPase phospholipid transporting 8B2)
- ATRN (attractin)
- B4GALT1 (beta-1,4-galactosyltransferase 1)
- BACE2 (beta-secretase 2)
- BCKDHB (branched chain keto acid dehydrogenase E1 subunit beta)
- BCLAF1 (BCL2 associated transcription factor 1)
- BMAL1 (basic helix-loop-helix ARNT like 1)
- BRD4 (bromodomain containing 4)
- C2 (complement C2)
- CALR (calreticulin)
- CANT1 (calcium activated nucleotidase 1)
- CASP3 (caspase 3)
- CASP7 (caspase 7)
- CCDC88A (coiled-coil and HOOK domain protein 88A)
- CD209 (CD209 molecule)
- CDC25A (cell division cycle 25A)
- CEBPE (CCAAT enhancer binding protein epsilon)
- CENPC (centromere protein C)
- CHKA (choline kinase alpha)
- CNTNAP1 (contactin associated protein 1)
- CORO1A (coronin 1A)
- COX7C (cytochrome c oxidase subunit 7C)
- CRISP3 (cysteine rich secretory protein 3)
- CRK (CRK proto-oncogene, adaptor protein)
- CRY2 (cryptochrome circadian regulator 2)
- CRYBB1 (crystallin beta B1)
- CRYZ (crystallin zeta)
- CTSE (cathepsin E)
- CTTN (cortactin)
- CYP1A1 (cytochrome P450 family 1 subfamily A member 1)
- CYP2C9 (cytochrome P450 family 2 subfamily C member 9)
- CYP2E1 (cytochrome P450 family 2 subfamily E member 1)
- CYP2R1 (cytochrome P450 family 2 subfamily R member 1)
- CYP51A1 (cytochrome P450 family 51 subfamily A member 1)
- DAXX (death domain associated protein)
- DBR1 (debranching RNA lariats 1)
- DCAF8 (DDB1 and CUL4 associated factor 8)
- DCK (deoxycytidine kinase)
- DDR2 (discoidin domain receptor tyrosine kinase 2)
- DHRS2 (dehydrogenase/reductase 2)
- DKC1 (dyskerin pseudouridine synthase 1)
- DNAH3 (dynein axonemal heavy chain 3)
- DNAJB1 (DnaJ heat shock protein family (Hsp40) member B1)
- DNAJC7 (DnaJ heat shock protein family (Hsp40) member C7)
- DNM1 (dynamin 1)
- DPF2 (double PHD fingers 2)
- EBP (EBP cholestenol delta-isomerase)
- EFCAB14 (EF-hand calcium binding domain 14)
- ELP4 (elongator acetyltransferase complex subunit 4)
- EML3 (EMAP like 3)
- EPS8 (EGFR pathway substrate 8, signaling adaptor)
- EZR (ezrin)
- FAM114A2 (family with sequence similarity 114 member A2)
- FAM135A (family with sequence similarity 135 member A)
- FAM222B (family with sequence similarity 222 member B)
- FAM50A (family with sequence similarity 50 member A)
- FBLN2 (fibulin 2)
- FGFR1 (fibroblast growth factor receptor 1)
- FH (fumarate hydratase)
- FIS1 (fission, mitochondrial 1)
- FKBP1A (FKBP prolyl isomerase 1A)
- FRMPD4 (FERM and PDZ domain containing 4)
- GABBR1 (gamma-aminobutyric acid type B receptor subunit 1)
- GABRP (gamma-aminobutyric acid type A receptor subunit pi)
- GNG11 (G protein subunit gamma 11)
- GRID2 (glutamate ionotropic receptor delta type subunit 2)
- H2BC8 (H2B clustered histone 8)
- HBS1L (HBS1 like translational GTPase)
- HFE (homeostatic iron regulator)
- HILPDA (hypoxia inducible lipid droplet associated)
- HMG20B (high mobility group 20B)
- HRH4 (histamine receptor H4)
- ITCH (itchy E3 ubiquitin protein ligase)
- KAT7 (lysine acetyltransferase 7)
- KCND3 (potassium voltage-gated channel subfamily D member 3)
- KDSR (3-ketodihydrosphingosine reductase)
- KIF14 (kinesin family member 14)
- KIFBP (kinesin family binding protein)
- KIT (KIT proto-oncogene, receptor tyrosine kinase)
- MBD3 (methyl-CpG binding domain protein 3)
- MTCL1 (microtubule crosslinking factor 1)
- NGRN (neugrin, neurite outgrowth associated)
- PDLIM1 (PDZ and LIM domain 1)
- PIGB (phosphatidylinositol glycan anchor biosynthesis class B)
- PLEKHM1 (pleckstrin homology and RUN domain containing M1)
- PLXNA1 (plexin A1)
- PMM2 (phosphomannomutase 2)
- PODNL1 (podocan like 1)
- PRB1 (proline rich protein BstNI subfamily 1)
- PSG3 (pregnancy specific beta-1-glycoprotein 3)
- PTK2 (protein tyrosine kinase 2)
- PTK2B (protein tyrosine kinase 2 beta)
- RBM15B (RNA binding motif protein 15B)
- RPL18 (ribosomal protein L18)
- RPL39L (ribosomal protein L39 like)
- RRP8 (ribosomal RNA processing 8)
- SATB1 (SATB homeobox 1)
- SCAND1 (SCAN domain containing 1)
- SESN1 (sestrin 1)
- SIKE1 (suppressor of IKBKE 1)
- SMNDC1 (survival motor neuron domain containing 1)
- SNCA (synuclein alpha)
- SNX13 (sorting nexin 13)
- SPINK2 (serine peptidase inhibitor Kazal type 2)
- STAT5B (signal transducer and activator of transcription 5B)
- SUGCT (succinyl-CoA:glutarate-CoA transferase)
- SYNRG (synergin gamma)
- TALDO1 (transaldolase 1)
- TANC2 (tetratricopeptide repeat, ankyrin repeat and coiled-coil containing 2)
- TFDP1 (transcription factor Dp-1)
- TP53 (tumor protein p53)
- USP14 (ubiquitin specific peptidase 14)
- VCAN (versican)
- ZNF586 (zinc finger protein 586)
- ZSCAN12 (zinc finger and SCAN domain containing 12)
- ZYX (zyxin)
